Organism: Mus musculus
Source: Enrichr library Microbe Perturbations from GEO
Set type: genes differentially expressed after infection
Resource: http://www.ncbi.nlm.nih.gov/geo/

Up-regulated or higher (351):
Gm2026, Arln, Atp5mj, Hpf1, Pclaf, A130014H13Rik, Coxfa4l3, Abracl, Acsl5, Aif1, Alg5, Anpep, Anxa1, Anxa4, Anxa5, Arpc3, Arpc5, Atox1, Atp5f1c, Atp5f1e, Atp5if1, Atp5mc2, Atp5me, Atp5mf, Atp5mg,
Atp5mk, Atp5pd, Atp5pf, Atp6v0d2, Atp8b4, AW112010, BC021614, Bcap29, Bcl2a1a, Bcl2a1c, Bcl2a1d, Birc5, C3, C3ar1, Casp1, Ccl3, Ccl5, Ccl6, Ccna2, Ccnb2, Ccr2, Ccr5, Cd226, Cd27, Cd28,
Cd3d, Cd3e, Cd3g, Cd44, Cd48, Cd52, Cd63, Cd68, Cd8a, Cd8b1, Cd9, Cd96, Cdh1, Cdkn3, Cenpe, Cfb, Chil3, Ciao2a, Cks1b, Cldn25, Clec4n, Clec7a, Clic1, Cmc2, Cnih4,
Cops9, Cox17, Cox4i1, Cox5a, Cox6b1, Cox6c, Cox7a2, Cox7b, Crip1, Cript, Crot, Csnk2b, Cst3, Cst7, Cstb, Ctla2a, Ctla2b, Ctla4, Ctsb, Ctsc, Ctsd, Ctsk, Ctsl, Ctss, Ctsw,
Ctsz, Cxcl9, Cxcr2, Cxcr3, Cxcr6, Cyba, Cybb, Dad1, Ddt, Dnajc15, Dpy30, Ebpl, Egr2, Eif1ax, Eif3m, Elob, Eloc, Emg1, Epsti1, Etfb, Ezh2, Fabp5, Fcer1g, Fcgr4, Fgl2,
Ftl1, Fuca2, Fxyd5, Gbp11, Glrx, Cox7c-ps1, Gm10069, Gm10684, Zfp1003, Gm14430, Supt4b, Gm5148, Gm6195, Rpl32l, Gng10, Gng2, Golt1b, Lilrb4b, Gpnmb, Gpr171, Gyg1, Gzmb, Gzmk, H1f5, H2az1,
H2bc13, H2bc7, H4c1, H4c2, H4c3, H4c4, H4c9, Havcr2, Hcst, Hexb, Hif1a, H2bc23, Hmgb2, Icos, Id2, Ifi27l2a, Ifi30, Ifitm1, Ifng, Ifngr1, Igbp1, Il18r1, Il1b, Il2ra, Isg20,
Itga1, Itga4, Itgae, Itgax, Itgb1, Jaml, Jchain, Kif15, Klrc1, Klrd1, Klrg1, Kpna2, Krtcap2, Lamp2, Lat, Lcp2, Leprotl1, Lgals1, Lgals3, Lgmn, Lilrb4a, Litaf, LOC100038947, Lpl, Lsm5,
Ly6c1, Ly6a, Lyz2, Malsu1, Mcemp1, Med10, Mfsd1, Micos10, Mindy3, Mir21a, Mir682, Mir692-1, Mki67, Mmp12, Mpeg1, Mrpl33, Mrpl41, Mrps21, Ms4a4b, Ms4a6b, Ms4a6d, Ms4a7, Myo1f, Nabp2, Naca,
Ndfip1, Ndufa1, Ndufb6, Ndufb7, Ndufb9, Ndufc2, Ndufs4, Nkg7, Nme2, Ear2, Nus1, Ostc, Ostf1, Pdcd1, Pdcd10, Pdia3, Pfdn5, Pfkp, Pgk1, Plaat3, Plac8, Plet1, Pnp2, Polr1d, Pomp,
Ppt1, Prdx1, Prdx2, Prpf38a, Prr11, Psma1, Psma2, Psma3, Psma4, Psma5, Psma6, Psma7, Psmb5, Psmb7, Psmb8, Psmb9, Psme2, Ptpn22, Pycard, Rab8b, Rbm3, Rbpj, Retnlg, Rgs1, Rgs16,
Rora, Rpa3, Rpl17, Rpl24, Rpl34-ps1, Rpl37, Rpl41, Rpl9, Rps10, Rps12, Rps23, Rps24, Rps27l, Rrm2, S100a10, S100a11, S100a4, S100a6, S100a8, S100a9, Sar1b, Sec11a, Sec61g, Selplg, Sh2d1a,
Slamf7, Slc20a1, Slc25a4, Slc25a5, Slfn2, Smc2, Snrpd1, Snrpe, Soat1, Spcs1, Spcs3, Spn, Spp1, Srgn, Ssr2, Ssr3, Ssr4, Stk39, Stmn1, Stt3a, Sugt1, Sytl2, Tbca, Tfec, Tgfbi,
Tgtp1, Themis, Thoc7, Thy1, Tigit, Timm23, Tmed2, Tmem14c, Tmem50a, Tomm20, Tomm7, Tox, Tra2b, Trappc1, Trav12-2, Trav7-4, Trgv2, Tstd3, Ttc39b, Txn1, Unc50, Uqcrh, Vps29, Wfdc17, Xist,
Xlr4c

Down-regulated or lower (249):
Scarna17, Gatad2b, Cxcr4, Dusp10, Hhex, Sik1, Plk2, Ddx21, Adgre5, Dctn5, Nop53, Tmem243, Rbm17, Eif1, Elk4, Spop, Sh3bp5, Cd55, Zbtb10, Aldh1a1, Nr4a1, Anp32a, Scgb3a2, Ywhaz, Akap8,
Satb1, Atp1b1, Fcmr, Samd9l, Cyb561a3, Serbp1, Syf2, Etv3, Rbm5, Igfbp4, Sptbn1, Ccdc38, Cd2ap, Fchsd2, Jun, Hey1, Dnajc7, Pdrg1, Rpl8, Sfpq, Hnrnph1, Atp6-ps, Cgnl1, Ythdc1, Hsp90ab1,
Ngp, Iglc3, Prg4, Slc25a37, Ifitm3, Eeig1, Hbb-bt, Msn, Hnrnpul2, Hpgd, Strbp, Nudc, Bcl11a, Scgb3a1, Il6st, Cd81, 1110059E24Rik, Nxf1, Serinc4, Sftpc, Max, Anp32b, Nol8, Cd37, Hnrnpa1,
Chd3, Snord32a, Rgs2, Eef2, Nfkbia, Ik, Eif5b, Snord49b, Bpifa1, Scgb1a1, Iscu, Calcrl, Tmem230, Pax5, AY036118, Rps15, Hexim1, Cd19, Cbr2, Lef1, Clk1, Dgka, Fli1, Cyp2f2, Eif5,
Hsp90aa1, Idh3g, Cxcl13, Acbd3, Egr1, Hbb-b1, Tcf7, Ly6d, Btg2, Rbm25, Ltb, Ebf1, Cd36, Shisa5, Rag1, Ms4a1, Lamtor2, Tnfrsf13c, Fmo1, Cd24a, Pabpc1, LOC433053, Retnla, Frat2, Rhoa,
Rs5-8s1, Rn28s1, Lsp1, Tmem39a, Fosb, S1pr1, Chd2, Atic, Foxo1, Hmgn1, Klf2, Cd79a, Snora44, Ogfrl1, Tubb2a, Pou2af1, Foxp1, Cav1, Cdh5, mt-Co2, Ccnd2, Dnaja1, Ptms, Pdcd4, Hnrnpu,
Myadm, Bank1, Map3k1, Ptp4a3, Ube2j1, Lyve1, Mtss1, Arhgef1, Snora5c, Klf7, Zfp36, Bpifb1, Reg3g, Alox15, Foxn3, Arf3, Clca1, Llph, Igha, Akt3, Btg1, Mir207, Trp53, Ccm2, Psme3,
Ptma, Tmod3, Fcer2a, Junb, Rasgrp2, Hba-a1, Chtf8, Cd79b, Rn18s, Swap70, Add3, Scd1, H2-DMb2, Bclaf1, Snrnp70, Mark2, Zfp36l1, Cd22, Hspd1, Ranbp1, Dgkd, St6gal1, Bcl2, Tsc22d3, Sftpa1,
Myc, Jak1, Fam50a, Ikzf1, H2-Ob, Ppp1r15a, Fam3c, Med13, Hnrnpf, Srsf5, Smurf2, Syk, Cd74, Plcg2, Aldh2, Rhob, Kbtbd11, Wfdc2, Sesn1, Mef2c, Gm5643, Ralgps2, Stip1, Ppp1r9b, Fn1,
Rbm8a, Tmem11, Ccr7, Epas1, Fbl, Lbh, Gm15466, Rrs1, Selenow, Ets1, Txnip, Ddx5, Snord82, Vezf1, Tgfb1, Mcl1, Ripor2, Sell, Chd4, Ezr, Tesk1, Hnrnpd, Chp1, Dusp1

Gene set: Influenza A_mouse_lung, 8 days post-infection_GSE57452_microbe:314
Study: GSE57452
